# Boldine

Organism: Homo sapiens
Source: Enrichr library LINCS L1000 Chem Pert Consensus Sigs
Set type: genes differentially expressed after treatment with a drug or compound
Resource: https://maayanlab.cloud/sigcom-lincs/#/Download

Up-regulated or higher (248):
ABLIM1, ADH1B, ADIPOQ, ADIRF, AGTR1, ALCAM, ALDH3A1, ALOX5, ALOX5AP, ANXA1, ANXA11, ARL4A, ASPH, ATXN10, AZGP1, BAG2, BEX1, BID, BOP1, BPI, C1S, CAMP, CAPN1, CASP2, CAST,
CAV1, CAV2, CCDC86, CCL13, CCL17, CCL18, CCL19, CCL21, CCL4, CD27, CD320, CD37, CD52, CD99, CDC20, CDH2, CEACAM1, CEACAM5, CEACAM6, CEACAM8, CFD, CHAC1, CHI3L2, CHMP4A, CLC,
CLIC5, COCH, COL3A1, COX7A1, COXFA4, CPA3, CR2, CS, CSRP2, CST6, CSTA, CXADR, CXCL12, CXCL13, CXCL14, CYB5A, CYP1B1, CYTL1, DBI, DCK, DEFA4, DEFA5, DEFA6, DENND2D, DNASE1L3,
DSG3, DUOX2, EIF1AY, ELANE, EMP1, EPN2, EREG, ESRP1, F13A1, F3, FABP4, FABP5, FASN, FGF13, FKBP11, FOXF1, FXYD5, G0S2, GAL, GC, GINS2, GJA1, GPI, GPR183, GPSM2,
GREM1, GRIA2, GSTP1, HEBP1, HIRA, HLA-DPB1, HLA-DRB1, HMGA1, HMGCS1, HOPX, HOXA10, HYAL1, ID4, IL7R, ITGAM, KANK1, KDM5D, KLK2, KLK3, KRT13, KRT15, KRT20, KRT6A, L1TD1, LBP,
LCK, LMNB1, LSM5, LTB, LTF, LUM, LY6D, LYPLA1, MAD2L1, MAGI2, MALL, MAOA, MAPKAPK3, MBOAT2, MDFIC, MEOX2, MET, MMP12, MMP3, MMP8, MOK, MRPL19, MRPS30, MSMB, MT1M,
MXRA7, NEBL, NETO2, NFKB2, NME3, NMU, NRN1, NTS, OLFM4, PAGE4, PBK, PCDH9, PCOLCE2, PDE4A, PDLIM2, PIEZO1, PLA1A, PLBD1, PLS3, PMP22, POLR1D, POLR2I, POSTN, POU2AF1, PPARG,
PPL, PRDX2, PRKAR2B, PRKD3, PUS7, PXMP2, QPCT, RAB38, RAC2, RARRES2, RASGRP1, RASGRP2, REG1A, REG3A, REPIN1, RFC3, RNASE6, RND3, RPA3, RPS4Y1, RUBCNL, S100A10, S100A12, S100A9, SCEL,
SEC61G, SELENOP, SEMA5A, SEMA6A, SERPINB1, SERPINB4, SLC16A1, SLC25A15, SLC4A4, SMAGP, SORD, SPARCL1, SPRR1A, SPRR1B, SPRR2B, SPRR3, STK32B, SUCLG2, TAGLN2, TARP, TCL1A, TGFBI, TIMP4, TM4SF1, TMEM158,
TMPRSS11E, TNFRSF11B, TPSAB1, TPSB2, TRIB2, TRIP6, TSPYL5, TTLL12, TUBB2A, TXNDC9, UBE2E1, UGP2, VPREB3, VPS28, VSNL1, XYLT1, ZDHHC11, ZFP36L2, ZIC1, ZNF580, ZNF586, ZNF589, ZYX

Down-regulated or lower (244):
PLK2, RNF103, ZFAND5, L1CAM, QPRT, ZC3HAV1, VCAM1, PTTG1IP, SCPEP1, TUBA1A, P4HA2, GUCY1A1, IL6ST, HOXC6, TXNIP, RRBP1, SERPINA1, COL4A5, IFIT1, PELI1, CFI, INHBA, HSPA5, DDIT4, GPX3,
LACTB2, DNAJC6, WIPI1, YPEL5, CPD, TRAM1, ITGAE, RABAC1, PLXNC1, PLCB1, F2R, DNAJC12, TGFBR2, FOLR1, MEF2A, AHR, DPYSL2, ADAMTS1, RSF1, DUSP2, TSC22D1, TJP2, SUSD4, PLEKHB1, TNFRSF21,
IFIT3, SCGB2A1, DNAJA1, TSPAN13, ADGRG6, ITM2A, WDTC1, GNAS, MSX1, SULT1A2, THBS2, IL6R, HECA, DNAJB9, SERPINH1, CSRP1, RNMT, ESR1, QKI, AFF1, FAM53C, HAL, CDK17, ASRGL1, GRAMD2B,
SPAG9, DKK1, KAZN, THBS1, UTRN, CXCL10, DHRS2, LAMB1, STX3, IFI44L, LAMP5, PBX3, HMOX1, HSPA1A, PEG10, ADAM10, SARAF, VAMP8, LAMP2, FOS, HEXB, MBOAT7, RFX5, NEU1, PADI2,
CCN2, PPP2R5E, ST3GAL5, CD200, TES, LGALS3BP, CHEK2, HERPUD1, RPS6KA5, RAB40B, DDIT3, SAT1, ARMCX1, PRNP, CAMK2N1, CNIH4, MAN2A1, ANXA6, CHST15, CLIC4, P4HA1, MCTP1, ZBTB10, TNFRSF10B, VLDLR,
USP11, PNRC1, PSEN1, MN1, HERC1, CDKN2A, MLLT3, CEBPB, TECPR2, ISG15, PLTP, PEG3, ATP6V0E1, SRC, DPP8, ALAD, FN1, FASTKD5, HSPA6, TCEA2, SLC31A2, DYRK3, OSER1, SMYD3, PLLP,
CLGN, AMIGO2, BNIP3L, FTH1, HBEGF, DMD, CNPY3, ENPP1, MOAP1, GAS1, DNAJB1, SIK1, CDKN1C, PLAT, CD4, TOB1, SLC26A2, SGK1, HSPH1, CITED2, GATA6, MICB, COL4A6, CYP27B1, GCH1,
EIF4A2, VNN1, MICAL2, CD14, DLK1, MYLIP, CHIC2, AKAP8L, SUCO, CLTB, FNDC3B, IFI27, RCAN2, SQSTM1, BBX, DEPP1, GADD45B, SORL1, DAPK1, PTGER4, BAG3, FOXO4, CDS1, ABCG1, MECOM,
PSMD2, RAB29, MEIS1, FXR1, MFAP2, FBXL12, LGALS2, CTSL, ENTPD4, KLHL24, PTK7, VPS16, MACO1, CDKN1A, ANKRD10, HEY1, ACKR3, GBP2, SMARCA2, SULT1A1, CDK7, LOXL2, KDM3A, TLE4, TNFSF10,
IPO7, PSMD10, CALCOCO2, OPTN, HACD3, FOSB, F2RL1, MAGT1, TPP1, KCTD12, MAGED2, WT1, PPP1R15A, EFHD1, PJA2, DNAJB14, AAMDC, PTPN1, REEP1
